Gene list: AB-06-KB32_0.01uM
Species: Homo sapiens
Database: Harmonizome dataset NIBR DRUG-seq U2OS MoA Box Gene Expression Profiles
Description: Dose=0.01uM (Novartis)
Set type: drug perturbation
Association: gene-drug perturbation associations by differential expression of gene following drug perturbation
Measurement: gene expression by RNA-seq

Increased expression (9):
- TIMM8B (translocase of inner mitochondrial membrane 8 homolog B)
- RPS18 (ribosomal protein S18)
- MYL2 (myosin light chain 2)
- RPLP2 (ribosomal protein lateral stalk subunit P2)
- MYL6 (myosin light chain 6)
- RPL18A (ribosomal protein L18a)
- NME1 (NME/NM23 nucleoside diphosphate kinase 1)
- WDR46 (WD repeat domain 46)
- ELOB (elongin B)

Decreased expression (11):
PCID2 ENO2 MDH1 SLC25A21 SNTA1 PREB ZDHHC2 ARF6 SLC12A9 SVBP KIF3B
